# CPC014 A375 6H-BRD-K39944607-10.0

Organism: Homo sapiens
Source: Enrichr library LINCS L1000 Chem Pert
Set type: genes differentially expressed after treatment with a drug or compound
Resource: https://clue.io/

Up-regulated or higher (105):
- ABI2 (abl interactor 2)
- ACAA2 (acetyl-CoA acyltransferase 2)
- ACOX1 (acyl-CoA oxidase 1)
- ADCY9 (adenylate cyclase 9)
- AFF1 (ALF transcription elongation factor 1)
- ALG12 (ALG12 alpha-1,6-mannosyltransferase)
- APOE (apolipoprotein E)
- APOOL (apolipoprotein O like)
- ATP2A3 (ATPase sarcoplasmic/endoplasmic reticulum Ca2+ transporting 3)
- ATXN2L (ataxin 2 like)
- AVEN (apoptosis and caspase activation inhibitor)
- BCL6 (BCL6 transcription repressor)
- BCLAF1 (BCL2 associated transcription factor 1)
- CD24 (CD24 molecule)
- CD80 (CD80 molecule)
- CD8B (CD8 subunit beta)
- CDC14A (cell division cycle 14A)
- CEP104 (centrosomal protein 104)
- CHMP3 (charged multivesicular body protein 3)
- COCH (cochlin)
- COPZ1 (coat protein complex I subunit zeta 1)
- COX7B (cytochrome c oxidase subunit 7B)
- DCAF11 (DDB1 and CUL4 associated factor 11)
- DCSTAMP (dendrocyte expressed seven transmembrane protein)
- DKFZP434A062 (uncharacterized LOC26102)
- DNAJC6 (DnaJ heat shock protein family (Hsp40) member C6)
- DOCK6 (dedicator of cytokinesis 6)
- DTX2 (deltex E3 ubiquitin ligase 2)
- EPAS1 (endothelial PAS domain protein 1)
- GGT1 (gamma-glutamyltransferase 1)
- GJB3 (gap junction protein beta 3)
- GNG5 (G protein subunit gamma 5)
- H2BC8 (H2B clustered histone 8)
- HAVCR1 (hepatitis A virus cellular receptor 1)
- HMG20B (high mobility group 20B)
- HSPA1L (heat shock protein family A (Hsp70) member 1 like)
- HTR3A (5-hydroxytryptamine receptor 3A)
- HUNK (hormonally up-regulated Neu-associated kinase)
- IDH3B (isocitrate dehydrogenase (NAD(+)) 3 non-catalytic subunit beta)
- IDUA (alpha-L-iduronidase)
- IFNA14 (interferon alpha 14)
- IFNGR1 (interferon gamma receptor 1)
- IL12A (interleukin 12A)
- IL16 (interleukin 16)
- INPP5B (inositol polyphosphate-5-phosphatase B)
- IPO7 (importin 7)
- ITGA2 (integrin subunit alpha 2)
- ITIH4 (inter-alpha-trypsin inhibitor heavy chain 4)
- ITPR1 (inositol 1,4,5-trisphosphate receptor type 1)
- KCNA2 (potassium voltage-gated channel subfamily A member 2)
- KCND3 (potassium voltage-gated channel subfamily D member 3)
- KCNQ2 (potassium voltage-gated channel subfamily Q member 2)
- KDM4C (lysine demethylase 4C)
- KLHDC8A (kelch domain containing 8A)
- LAMA1 (laminin subunit alpha 1)
- LILRB3 (leukocyte immunoglobulin like receptor B3)
- LMO4 (LIM domain only 4)
- LMX1B (LIM homeobox transcription factor 1 beta)
- LSM14A (LSM14A mRNA processing body assembly factor)
- MAPKBP1 (mitogen-activated protein kinase binding protein 1)
- MARS1 (methionyl-tRNA synthetase 1)
- MTHFD2 (methylenetetrahydrofolate dehydrogenase (NADP+ dependent) 2, methenyltetrahydrofolate cyclohydrolase)
- NALF2 (NALCN channel auxiliary factor 2)
- NOS2 (nitric oxide synthase 2)
- NOTCH2 (notch receptor 2)
- NOX1 (NADPH oxidase 1)
- NPEPL1 (aminopeptidase like 1)
- NPR2 (natriuretic peptide receptor 2)
- NPR3 (natriuretic peptide receptor 3)
- NPTN (neuroplastin)
- NPTX1 (neuronal pentraxin 1)
- NR4A3 (nuclear receptor subfamily 4 group A member 3)
- OPRPN (opiorphin prepropeptide)
- PATJ (PATJ crumbs cell polarity complex component)
- PGGT1B (protein geranylgeranyltransferase type I subunit beta)
- PGM5 (phosphoglucomutase 5)
- PITPNM1 (phosphatidylinositol transfer protein membrane associated 1)
- PPFIBP2 (PPFIB scaffold protein 2)
- PPID (peptidylprolyl isomerase D)
- PRAMEF11 (PRAME family member 11)
- PRAMEF12 (PRAME family member 12)
- PROM1 (prominin 1)
- PTGDR (prostaglandin D2 receptor)
- RASGRP2 (RAS guanyl releasing protein 2)
- RBFOX1 (RNA binding fox-1 homolog 1)
- REEP4 (receptor accessory protein 4)
- RPA1 (replication protein A1)
- RREB1 (ras responsive element binding protein 1)
- SNX3 (sorting nexin 3)
- ST8SIA3 (ST8 alpha-N-acetyl-neuraminide alpha-2,8-sialyltransferase 3)
- TCF12 (transcription factor 12)
- TEAD3 (TEA domain transcription factor 3)
- TGM2 (transglutaminase 2)
- THRA (thyroid hormone receptor alpha)
- TM9SF1 (transmembrane 9 superfamily member 1)
- WASHC4 (WASH complex subunit 4)
- WFDC8 (WAP four-disulfide core domain 8)
- XK (X-linked Kx blood group antigen, Kell and VPS13A binding protein)
- YRDC (yrdC N6-threonylcarbamoyltransferase domain containing)
- ZBTB24 (zinc finger and BTB domain containing 24)
- ZFAND5 (zinc finger AN1-type containing 5)
- ZNF79 (zinc finger protein 79)
- ZNHIT2 (zinc finger HIT-type containing 2)
- ZNHIT3 (zinc finger HIT-type containing 3)
- ZNHIT6 (zinc finger HIT-type containing 6)

Down-regulated or lower (85):
BATF, ARID1A, RFC2, CEACAM1, ARL6IP1, PDCD2, EHMT1, EML3, PSMA2, SH3BP5, KXD1, EEF1E1, RAC2, CD8A, STK38, SUB1, CAT, ACSBG1, CCR9, ARHGAP25, EGFR, CDKN2A, DPT, CCL5, CLDN3,
CNOT4, AQP1, AGL, CD69, CELF2, CALM1, EDNRB, PSIP1, IFNA2, DBNDD1, CEP164, CDHR1, DUSP26, RAB11B, PSMA7, CYLD, CARMIL1, HSF1, GABRB3, MROH9, B3GALT1, BMP7, MELK, CALD1, ARF6,
ZNF586, CSTF2T, APOB, DNAAF2, HFE, ERAP1, ARHGAP28, DMAC2L, CREB3L1, APP, FANCI, DIP2C, DEPDC1, RGS10, NOS3, ADH5, PPP1R17, CLDN7, MBD1, DNAJC2, CSN3, CD86, KIAA0753, USP6NL, NMT1,
ASPN, EDA, GPR107, GADD45A, GPC1, AP3S2, SFN, CHIC2, BMP2K, ALDH6A1
